# BRD-K69840642_HDAC6 inhibitor ISOX_NCIH596_6.0_h_10.0_um

Organism: Homo sapiens
Source: Harmonizome dataset LINCS L1000 CMAP Signatures of Differentially Expressed Genes for Small Molecules
Set type: small molecule perturbation
Association: gene-small molecule associations by differential expression of gene following small molecule perturbation
Measurement: gene expression by L1000 assay

Increased expression (81):
1060P11.3 ABAT ACOT7 ADAM10 ADCY9 ALDOC ASRGL1 ATP6V1D BIK BNIP3L CA2 CAP1 CCNG2 CD36 CD9 CDKN1C CHGB CLIC4 CORO1A CYB5R1 CYFIP2 DHRS2 DNAJB1 EFNB2 EPAS1
EZR FBP1 FGD6 FOXO4 GRN GSN HSPA2 HSPA6 IER3 IFI27 IFI30 IGFBP5 IQGAP1 ITM2C KCNK3 KCTD12 KCTD5 KLHL24 L1CAM LOC100505650 MAGED2 MAP7 MEF2C NAGK NEFL
NEU1 NHERF1 NOSIP PBXIP1 PCK1 PCSK5 PEG10 PELI1 PLA2G15 PNMA2 PTGER4 RAB11FIP1 RAP1GAP RBPMS RHOB RNF128 RUBCNL SERPINA5 SGK1 SLC1A4 SOCS2 SORT1 SPINK1 SPON1 STXBP1
TIMP3 TNFSF10 TSPAN13 VAV3 WIPI1 XIST

Decreased expression (97):
TF, CBR3, SUV39H1, DKK1, TMEM45A, LIMCH1, CFH, ZIC1, NFKBIA, SNRPE, UBE2E1, DUSP4, BEX1, RPL38, ZFP36L2, RCN1, SFN, HOXA10, RPL37A, ROBO1, CYP1B1, DUT, MAPK6, AKR1C1, TSPAN8,
SLC7A11, CELF2, KYNU, PRR7, ALDH3A1, KRT17, KRT6B, BAG2, TCERG1, ANP32B, AKR1C2, TRIM16, CTBP1, DUSP22, KEAP1, USP1, EIF5A, AKR1B10, F12, C1R, TXNDC9, RAB13, EMG1, SLC25A15, PGC,
C6orf62, ECPAS, DCTD, SORD, NSMAF, GPM6B, TUBB6, KRT15, NETO2, GABPB1, TCEAL9, MLLT11, TNFAIP6, MSL1, TGIF1, CXCL8, TM4SF1, CD58, CCL19, KRT6A, PTPN12, ISG20, GULP1, ANXA1, TLCD3A,
KDM5D, TSKU, S100A7, KRT5, GBE1, USP22, GATAD1, PIR, DEK, ALDH5A1, RAD23B, IKZF1, TFPI, GSAP, EMP3, UBE2E3, LIPT1, LTF, HACD1, KRT14, FOSL1, AURKA
